Tazarotene_NCI-H23
Homo sapiens, Harmonizome dataset Tahoe Therapeutics Tahoe 100M Perturbation Atlas

Tazarotene perturbation in NCI-H23 cell line (Tahoe Therapeutics)

Set type: drug perturbation
Association: gene-drug perturbation associations by differential expression of gene following drug perturbation
Measurement: gene expression by RNA-seq

Increased expression (100):
- EEF1A1 (eukaryotic translation elongation factor 1 alpha 1)
- P4HB (prolyl 4-hydroxylase subunit beta)
- EGR1 (early growth response 1)
- MKI67 (marker of proliferation Ki-67)
- IGF2 (insulin like growth factor 2)
- PRP4K (pre-mRNA processing factor kinase PRP4K)
- PRPF40A (pre-mRNA processing factor 40A)
- DCAF8 (DDB1 and CUL4 associated factor 8)
- RPS7 (ribosomal protein S7)
- ETS1 (ETS proto-oncogene 1, transcription factor)
- H1-4 (H1.4 linker histone, cluster member)
- PLEC (plectin)
- HMGB2 (high mobility group box 2)
- DOT1L (DOT1 like histone lysine methyltransferase)
- TMA7 (translation machinery associated 7 homolog)
- HADHA (hydroxyacyl-CoA dehydrogenase trifunctional multienzyme complex subunit alpha)
- PPP1R15A (protein phosphatase 1 regulatory subunit 15A)
- POLR2B (RNA polymerase II subunit B)
- MYPN (myopalladin)
- SRP54 (signal recognition particle 54)
- LRRC59 (leucine rich repeat containing 59)
- NFE2L1 (NFE2 like bZIP transcription factor 1)
- OS9 (OS9 endoplasmic reticulum lectin)
- SRSF4 (serine and arginine rich splicing factor 4)
- HSPA8 (heat shock protein family A (Hsp70) member 8)
- IPO9 (importin 9)
- RAB5B (RAB5B, member RAS oncogene family)
- LEMD3 (LEM domain containing 3)
- PNN (pinin, desmosome associated protein)
- ZNF384 (zinc finger protein 384)
- EIF3A (eukaryotic translation initiation factor 3 subunit A)
- KNTC1 (kinetochore associated 1)
- RAI14 (retinoic acid induced 14)
- BHLHE40 (basic helix-loop-helix family member e40)
- ELL2 (elongation factor for RNA polymerase II 2)
- HNRNPA1 (heterogeneous nuclear ribonucleoprotein A1)
- GOLGA4 (golgin A4)
- DCTN1 (dynactin subunit 1)
- ERI3 (ERI1 exoribonuclease family member 3)
- ALG13 (ALG13 UDP-N-acetylglucosaminyltransferase subunit)
- KIF1A (kinesin family member 1A)
- NPLOC4 (NPL4 homolog, ubiquitin recognition factor)
- DKC1 (dyskerin pseudouridine synthase 1)
- DHFR (dihydrofolate reductase)
- CNNM4 (cyclin and CBS domain divalent metal cation transport mediator 4)
- KIDINS220 (kinase D interacting substrate 220)
- EPRS1 (glutamyl-prolyl-tRNA synthetase 1)
- KDM6B (lysine demethylase 6B)
- SERPINE1 (serpin family E member 1)
- IQGAP3 (IQ motif containing GTPase activating protein 3)
- CDCA7L (cell division cycle associated 7 like)
- ATP6V0A1 (ATPase H+ transporting V0 subunit a1)
- RSRC2 (arginine and serine rich coiled-coil 2)
- TPCN2 (two pore segment channel 2)
- RPS2 (ribosomal protein S2)
- TULP3 (TUB like protein 3)
- BSDC1 (BSD domain containing 1)
- ZZEF1 (zinc finger ZZ-type and EF-hand domain containing 1)
- FANCI (FA complementation group I)
- HNRNPDL (heterogeneous nuclear ribonucleoprotein D like)
- NFYA (nuclear transcription factor Y subunit alpha)
- UBAP2L (ubiquitin associated protein 2 like)
- IGFBP3 (insulin like growth factor binding protein 3)
- SLC5A3 (solute carrier family 5 member 3)
- SENP5 (SUMO specific peptidase 5)
- COPG1 (coat protein complex I subunit gamma 1)
- IWS1 (interacts with SUPT6H, CTD assembly factor 1)
- BLCAP (BLCAP apoptosis inducing factor)
- TTI1 (TELO2 interacting protein 1)
- USP53 (ubiquitin specific peptidase 53)
- SUPT6H (SPT6 homolog, histone chaperone and transcription elongation factor)
- EEF2K (eukaryotic elongation factor 2 kinase)
- TMF1 (TATA element modulatory factor 1)
- ARHGEF28 (Rho guanine nucleotide exchange factor 28)
- NDUFA10 (NADH:ubiquinone oxidoreductase subunit A10)
- ATP1A4 (ATPase Na+/K+ transporting subunit alpha 4)
- RPL6 (ribosomal protein L6)
- CD55 (CD55 molecule (Cromer blood group))
- PTRH2 (peptidyl-tRNA hydrolase 2)
- ASXL1 (ASXL transcriptional regulator 1)
- UBR4 (ubiquitin protein ligase E3 component n-recognin 4)
- INCENP (inner centromere protein)
- BNIP3 (BCL2 interacting protein 3)
- STC2 (stanniocalcin 2)
- NAMPT (nicotinamide phosphoribosyltransferase)
- SCYL2 (SCY1 like pseudokinase 2)
- RPS3A (ribosomal protein S3A)
- TNIP1 (TNFAIP3 interacting protein 1)
- MAT2A (methionine adenosyltransferase 2A)
- CPNE7 (copine 7)
- NARS1 (asparaginyl-tRNA synthetase 1)
- GTF3C1 (general transcription factor IIIC subunit 1)
- TRAPPC13 (trafficking protein particle complex subunit 13)
- NR4A3 (nuclear receptor subfamily 4 group A member 3)
- GOLGA3 (golgin A3)
- SIL1 (SIL1 nucleotide exchange factor)
- CEP85 (centrosomal protein 85)
- WEE1 (WEE1 G2 checkpoint kinase)
- MYC (MYC proto-oncogene, bHLH transcription factor)
- OGFOD1 (2-oxoglutarate and iron dependent oxygenase domain containing 1)

Decreased expression (100):
- GAPDH (glyceraldehyde-3-phosphate dehydrogenase)
- PABPC1 (poly(A) binding protein cytoplasmic 1)
- AKAP12 (A-kinase anchoring protein 12)
- VIM (vimentin)
- HSP90AB1 (heat shock protein 90 alpha family class B member 1)
- YBX3 (Y-box binding protein 3)
- TMSB10 (thymosin beta 10)
- KTN1 (kinectin 1)
- TFPI2 (tissue factor pathway inhibitor 2)
- BBX (BBX high mobility group box domain containing)
- POTEF (POTE ankyrin domain family member F)
- HSP90B1 (heat shock protein 90 beta family member 1)
- TPI1 (triosephosphate isomerase 1)
- RPLP0 (ribosomal protein lateral stalk subunit P0)
- MYL12B (myosin light chain 12B)
- UBC (ubiquitin C)
- ITPR2 (inositol 1,4,5-trisphosphate receptor type 2)
- HSP90AA1 (heat shock protein 90 alpha family class A member 1)
- USP34 (ubiquitin specific peptidase 34)
- CSDE1 (cold shock domain containing E1)
- ZCCHC7 (zinc finger CCHC-type containing 7)
- IMMP2L (inner mitochondrial membrane peptidase subunit 2)
- ACTR2 (actin related protein 2)
- PRKDC (protein kinase, DNA-activated, catalytic subunit)
- RICTOR (RPTOR independent companion of MTOR complex 2)
- CAPZA1 (capping actin protein of muscle Z-line subunit alpha 1)
- EIF4A1 (eukaryotic translation initiation factor 4A1)
- TANC2 (tetratricopeptide repeat, ankyrin repeat and coiled-coil containing 2)
- EIF2AK2 (eukaryotic translation initiation factor 2 alpha kinase 2)
- UBE2H (ubiquitin conjugating enzyme E2 H)
- SLC2A3 (solute carrier family 2 member 3)
- KDM2A (lysine demethylase 2A)
- RSF1 (remodeling and spacing factor 1)
- PHIP (PHIP subunit of CUL4-Ring ligase complex)
- PCBP2 (poly(rC) binding protein 2)
- TOP2A (DNA topoisomerase II alpha)
- PTMA (prothymosin alpha)
- ADAR (adenosine deaminase RNA specific)
- WSB1 (WD repeat and SOCS box containing 1)
- HNRNPA2B1 (heterogeneous nuclear ribonucleoprotein A2/B1)
- ERO1A (endoplasmic reticulum oxidoreductase 1 alpha)
- TPM2 (tropomyosin 2)
- RPL8 (ribosomal protein L8)
- RPS8 (ribosomal protein S8)
- NIPBL (NIPBL cohesin loading factor)
- TXNRD1 (thioredoxin reductase 1)
- RPS21 (ribosomal protein S21)
- SEPTIN7 (septin 7)
- RPS15 (ribosomal protein S15)
- MT2A (metallothionein 2A)
- CCT4 (chaperonin containing TCP1 subunit 4)
- MTHFD1L (methylenetetrahydrofolate dehydrogenase (NADP+ dependent) 1 like)
- RTN4 (reticulon 4)
- YWHAB (tyrosine 3-monooxygenase/tryptophan 5-monooxygenase activation protein beta)
- RPL37 (ribosomal protein L37)
- EML4 (EMAP like 4)
- VDAC1 (voltage dependent anion channel 1)
- NF1 (neurofibromin 1)
- KPNB1 (karyopherin subunit beta 1)
- PGK1 (phosphoglycerate kinase 1)
- KPNA4 (karyopherin subunit alpha 4)
- LRPPRC (leucine rich pentatricopeptide repeat containing)
- CCNL1 (cyclin L1)
- RPL19 (ribosomal protein L19)
- TUBA1B (tubulin alpha 1b)
- PHF20 (PHD finger protein 20)
- EXOC4 (exocyst complex component 4)
- CD2AP (CD2 associated protein)
- MKLN1 (muskelin 1)
- ENO1 (enolase 1)
- PKM (pyruvate kinase M1/2)
- FMNL2 (formin like 2)
- HLA-B (major histocompatibility complex, class I, B)
- ACTG1 (actin gamma 1)
- ZFAND3 (zinc finger AN1-type containing 3)
- TPT1 (tumor protein, translationally-controlled 1)
- RPL12 (ribosomal protein L12)
- FBXO11 (F-box protein 11)
- XPO1 (exportin 1)
- RAD51B (RAD51 paralog B)
- MTPN (myotrophin)
- SLC38A2 (solute carrier family 38 member 2)
- IFI6 (interferon alpha inducible protein 6)
- ASH1L (ASH1 like histone lysine methyltransferase)
- S100A10 (S100 calcium binding protein A10)
- MCL1 (MCL1 apoptosis regulator, BCL2 family member)
- TAX1BP1 (Tax1 binding protein 1)
- GRAMD1B (GRAM domain containing 1B)
- IGF1R (insulin like growth factor 1 receptor)
- NCOA7 (nuclear receptor coactivator 7)
- DEK (DEK proto-oncogene)
- RPL35A (ribosomal protein L35a)
- FUS (FUS DNA/RNA binding protein)
- SETD5 (SET domain containing 5)
- AHNAK (AHNAK nucleoprotein)
- BIRC6 (baculoviral IAP repeat containing 6)
- THSD4 (thrombospondin type 1 domain containing 4)
- ZNF207 (zinc finger protein 207)
- RPS24 (ribosomal protein S24)
- AGAP1 (ArfGAP with GTPase domain, ankyrin repeat and PH domain 1)
